# Regulation Of Intrinsic Membrane Properties And Excitability Of Striatonigral Medium Spiny Neurons In HD CHDI116

Organism: Homo sapiens
Source: Enrichr library HDSigDB Human 2021
Set type: gene signatures collected for Huntington's disease research
Resource: https://www.hdinhd.org/

Genes (60):
ADCY5, CACNA1A, CACNA1B, CACNA1C, CACNA1D, CALM1, CALM2, CALM3, CHRM1, DRD1, GNA11, GNAL, GNAQ, GUCY1A1, GUCY1A2, GUCY1B1, GUCY1B2, HOMER1, HOMER2, HOMER3, ITPR1, ITPR2, ITPR3, KCNA2, KCND2,
KCNMA1, KCNN3, KCNQ2, KCNQ3, PDE10A, PDE1B, PDE9A, PLCB1, PPP1CA, PPP1CB, PPP1CC, PPP1R1B, PRKACA, PRKACB, PRKAR1A, PRKAR1B, PRKAR2A, PRKAR2B, PRKCA, PRKCB, PRKCD, PRKCE, PRKCG, PRKCH, PRKCI,
PRKCQ, PRKCZ, PRKD1, PRKD2, PRKD3, SCN1A, SCN2A, SHANK1, SHANK2, SHANK3
